AF-72-PP21_0.01uM
Homo sapiens, Harmonizome dataset NIBR DRUG-seq U2OS MoA Box Gene Expression Profiles

Dose=0.01uM, Donepezil, Acetylcholinesterase Inhibitors targeting ACHE (Novartis, 3152)

Link: https://pubchem.ncbi.nlm.nih.gov/compound/3152
Set type: drug perturbation
Association: gene-drug perturbation associations by differential expression of gene following drug perturbation
Measurement: gene expression by RNA-seq

Increased expression (12):
COX5B, NDUFA11, NDUFB11, RPL23, FAU, S100A11, TUBA1B, S100A9, ATP5F1A, LGALS1, UQCR10, PSMB3

Decreased expression (5):
C18orf32 IKBKG TYSND1 MAFF RBM15
